Organism: Homo sapiens
Source: BioGRID ORCS
Library: Human CRISPR Library v.1.1 (CRISPRn, knockout, Cas9)
Format: Pool, negative selection
Genes scored: 17995
Analysis: BAGEL
Hit criterion: Score.1 (Bayes Factor) > 0.0
Study: Behan FM (2019), PMID 30971826

Hits (1112):
RPS15, PSMB6, MIS12, RPL19, CPSF3, NUTF2, CTDP1, RPL3, CCT4, RACK1, U2AF1, H2BC15, POLR2B, SNRNP200, LRR1, SBDS, ARL2, RAN, PPIA, BRF2, SNRPD1, CRNKL1, RPL23, SF3B5, XAB2,
VCP, USP17L5, UBL5, THOC2, SRSF3, SPC25, SPC24, SNRPG, SNRPF, SNRPE, SNRPD3, SNRPB2, SNRPA1, SMU1, SF3B6, RRM1, RPS7, RPS29, RPS28, RPS19, RPL5, RPL37A, RPL34, RPL21, RPL18A,
RPL17, RPA1, RGPD6, RACGAP1, PSMB1, PSMA2, PRPF8, PRPF38A, PPIL2, PPIAL4G, POLR2K, POLR2D, POLD1, PLK1, PHF5A, NPIPA5, SNU13, NEDD1, MED6, LSM7, LSM5, LSM3, KIF23, KIF11, H2BC9,
H2BC7, ERH, EIF4A3, DYNC1I2, DHDDS, CDK1, CDC27, BCL2L2-PABPN1, AURKB, PRPF19, BIRC5, RPA3, MED11, PRELID3B, ABCE1, VPS25, VPS28, RUVBL2, RPS15A, RPL13, SARS1, POLR2F, EEF2, ANAPC10, RPL31,
RPL15, EIF1AX, GPN1, TBC1D3F, NCBP2, NSF, GINS2, LSM2, POLR2C, DHX9, XRCC6, CCNK, LCE1E, RPL24, SF3B3, GINS1, DARS1, CKAP5, SRP54, SF1, POLR2A, MED31, RPL27A, CENPK, EEF1A1,
RPS20, PUF60, IGBP1, MED20, COPB2, SEC13, ELOC, SS18L2, NCBP1, PSMA6, CCT3, WDR77, POLR3A, WEE1, NSL1, SART3, RANGAP1, RPS4X, CDC7, DTL, EIF3D, SF3B4, RPL38, PRAMEF6, TSG101,
SNUPN, SRBD1, RPS8, ISCU, TONSL, POLR2E, RTF2, PSMB4, TOP2A, RPS12, KCMF1, INTS11, RPS21, ORC6, FAM86B1, CDT1, RPL26, GINS4, UBE2I, SKP1, LTO1, RPL30, RBMX, ECD, HSPA9,
PKMYT1, SNRNP25, RPS11, HAUS6, RPL8, TXNL4B, PMF1, CIAO3, PSMD11, RPAP1, FAU, PHB1, HNRNPK, SAP30BP, POLR3B, TICRR, ARMC7, ALG1L1P, CHMP2A, PSMC4, RPL11, SRSF2, IARS1, USP39, CSE1L,
PSMB3, RBX1, RPL36A, RPS23, MCM5, UFD1, POLR2G, STX18, CLP1, SDAD1, VARS1, ANAPC1, NCAPG, POLR1F, PAFAH1B1, PSMA3, RPL23A, BUB3, RPS27A, WDR33, SUPT6H, NPLOC4, ERCC3, SNAPC1, GTF2B,
POTEM, LSM4, IMP3, EIF2S3, RPL29, RAD51, MCM3AP, PSMA7, PSMD6, PSMA5, PPWD1, CENPM, MTREX, PRPF31, NARS1, SNAPC3, EIF2B5, NUP133, CDK7, DNM2, NRDE2, RPL10A, KANSL3, EIF3I, EFTUD2,
CCT8, SRSF1, MED22, EIF2B4, PDCD7, SEC61G, H2BC3, UBTF, RPSA, PRELID1, CPSF2, KIN, GSPT1, EFL1, UXT, UBA52, MAD2L1, ESPL1, TOPBP1, SUPT16H, MCM2, DDX39B, PRPF40A, UPF2, GPKOW,
PRIM1, PSMB5, RPS3, GTPBP4, HEATR1, COPB1, NAPA, HARS1, CLTC, POLR3H, POLA2, SNRNP35, DDX47, SMC6, CDC45, CDC20, ZWINT, EIF3B, RSL24D1, TTC27, ANLN, RPA2, DHX15, TUT1, CHEK1,
PCNA, TUBGCP4, CCNA2, MYC, TIMM23, QARS1, RPL7, ALG11, RPL22, CARS1, POLR2H, RPS6, NUDT21, RPLP0, PRPF4, DUT, NUP88, EPRS1, MED4, HYPK, PTPN23, RFC5, PSMC2, ABCB7, SLU7,
KRTAP5-10, GEMIN5, KAT8, SF3A3, RPS14, RBBP4, H3-4, NAA38, SRP19, CDK9, DDX56, POLD2, SDE2, RPL32, PREB, NUP160, PHB2, DDB1, NDUFC2-KCTD14, NCAPD2, MED28, COPA, PMF1-BGLAP, PFDN2, PSMC6,
TRMT112, MED27, IK, PSMC3, TRAPPC8, RBM17, CENPW, AARS1, UBR4, COPZ1, SRSF7, GARS1, SNRPD2, PSMA4, AQR, CDC16, KIF18A, SF3B2, RPLP1, 729574, MCM6, EIF2B2, KLF5, CENPN, ZMAT2,
NIFK, PRMT5, CHMP6, SSU72, CDC123, THOC5, POLR3F, DTYMK, XPO1, TUBA1C, RRN3, INTS9, TXNL4A, RPL12, DDX59, TNPO3, MDN1, RPL7A, THOC3, POLR2I, DDX21, MFAP1, SMC4, RPS18, RBM14,
TERF1, SNAPC2, RPL27, CNOT3, TANGO6, UBB, PSMD12, YJU2, KRTAP4-11, SPDL1, RNGTT, HINFP, PSMD14, RPS16, GPN2, PPP1R10, PPP1R12A, RPS5, RPL6, PRPF38B, PRC1, SRP68, RPL28, SF3A1, MAK16,
NUS1, PSMB7, NUF2, ATP6V0D1, WDR70, WDR43, TARS1, ATP6V0C, POLR2L, H2BC13, PPIL4, SNW1, DHX16, TRAPPC3, RAE1, AKR1B15, GTF2E2, TIMM13, UFC1, CAPZB, RCL1, CCT6A, RPS24, LUC7L3, ANKLE2,
NIP7, RPL14, LSM11, PSMB2, KANSL2, CCT7, RPS13, SRP9, CDC5L, ATR, ATP6V1E1, CHCHD4, CENPE, GGTLC2, USPL1, BRF1, URI1, DDX20, AHCTF1, PPP1CB, NPAT, RPL36, ACTB, RPS9, SCFD1,
MED30, ZNHIT2, HCFC1, ETF1, RFC2, SF3A2, ACTR6, RNPC3, PSMC1, PPP1R8, CLNS1A, SUPT5H, CHERP, OGT, EIF4A1, FARSB, POLA1, CDC37, YARS1, RRM2, TOP1, NMD3, SNRNP27, CTR9, RPLP2,
PCID2, SF3B1, SMC1A, PSMD2, DHX8, PLK4, PLRG1, GBF1, H2BC11, CTCF, RFC3, NAT10, PTTG1, BYSL, ATP6V1B2, XRCC5, HEPN1, COPS8, RPL4, RPF2, PABPN1, ACTR10, LCE1A, COPS5, NUBP1,
COPE, TUBGCP3, DIMT1, ELL, UTP4, POLR3C, TYMS, MMS22L, GTF2H2C, CFAP298, DHFR, PPP1R2, EIF3F, TSR2, RBM22, PSMA1, KPNB1, DYNLRB1, AFG3L2, DYNC1H1, PSMD1, HAUS4, KARS1, EXOSC6, FKBP3,
GNL3, TRIAP1, ENY2, ANAPC2, TBCD, ALDOA, VCY, ISY1-RAB43, RPP38, PSMG3, UTP20, WDR75, YPEL5, NCAPH2, DDX54, RPL35, FARSA, NRF1, POP5, ALYREF, RNF113A, ZMAT5, SPCS3, RNMT, CSNK2B,
LARS1, RPL18, RPS2, POLR1C, UBA1, NUP155, ANAPC5, PCYT1A, CDC6, CDC73, CHAF1B, MED21, PHAX, NSMCE2, SCD, RPL7L1, SNAPC5, INTS4, RFC4, YBX1, ACTR2, RBM25, SYMPK, CCT2, RCN1,
TRAPPC11, H2BC4, VIRMA, UTP15, AP2M1, LCE1F, ZNF98, PAM16, POLE2, KRTAP5-6, H2AB1, NCAPG2, NUP214, GRPEL1, SCGB1C1, RRP15, RPL13A, BUB1, BIRC2, BCAS2, DBR1, EIF2S1, IPO11, GTF2E1, PSMG4,
MED14, ADAR, DDX41, ERVW-1, TMA7, H2BC21, CRCT1, GEMIN8, DHX37, RPL35A, NOL10, H2AC6, PSMD3, TPR, XRN2, TOMM22, PMPCB, GTF2A2, MARS1, RAD21, ACTL6A, KRTAP5-11, TRIM49D1, MTBP, THOC1,
PPP1R7, WARS1, MEPCE, CPSF1, YKT6, INCENP, RPAIN, ARIH1, WDR82, TFIP11, TIMELESS, SOD1, LONP1, RPS10, RHEB, SSX4, DSN1, TSLIG1, CFLAR, NFYB, EIF3A, HAUS5, NSA2, HSP90B1, SENP6,
ARCN1, CENPC, GEMIN7, MCRS1, LCE5A, COPG1, DDX10, SCAP, PCBP1, ELAC2, TIMM44, TUBGCP2, GTF2H2, DAD1, MCM4, FDX2, HNRNPC, NUP107, EIF2B3, MCM7, ZNF207, C19orf53, NAA15, PES1, GNL3L,
PRAMEF22, SMC5, ABCF1, U2AF2, BUD23, UBAP1, INTS3, SEH1L, DDX46, UBE2L3, PAXBP1, H2AC17, CMTR1, DEFB129, VDAC1, EXOSC9, PWP2, INTS2, MCM10, LSM10, ATP6V1G1, UTP25, CWC22, MCM3, BUD31,
FBXO5, UPF1, YAE1, EIF1, PCBP2, EIF2S2, KRTAP9-4, CFL1, SBNO1, ATP6V1D, EXOSC3, EAF1, ICE1, DCTN6, HJURP, GGPS1, USP8, HNRNPL, DHX38, SPOUT1, SNF8, ATP6V1C1, NVL, HAUS7, POLD3,
PRPF18, MPHOSPH10, ZBTB11, MASTL, RMP64, NRBP1, POLR3K, NAA20, DDX18, NAA10, RRP12, HAUS8, GTF2F1, RIOK2, BANF1, MYH9, SACM1L, PDRG1, RPAP2, DHFR2, SVBP, GABPA, NUP98, ZNF705D, MBD3L3,
NOB1, CACTIN, ZNG1A, TEX10, EIF4H, CCNH, NOP56, POLE, CCDC174, ATP5F1C, LSM6, ANAPC4, NKAP, CHAF1A, THAP5, NLE1, TRAPPC2, RPP14, SMC2, TOMM40, SIN3A, FCF1, MED9, SGO1, GPN3,
SKP2, SNRNP70, PNO1, DNAJC17, PDPK1, DONSON, RABGGTB, PSMD4, MAEA, ELOB, CDC23, SLC39A7, MRPL34, CDC26, TTK, POLR1A, ZNF85, BNIP1, YTHDC1, CENPA, SETD1A, CD86, ISG20L2, ESS2, SNRPB,
MZT1, KIF4A, ZNHIT6, EGR2, TOP3A, NFYC, WNK1, TUBA1B, TUBB, TLK2, TRIM48, GTF2F2, H3C15, IFITM3, DCTN5, NOP16, MAP3K7, SSRP1, FAM32A, EFR3A, KRTAP4-2, WDR12, GOLGA6A, NOL6, AKIRIN2,
RAB7A, PNPT1, BCL2L1, POLR3E, LGALS9, WDR18, GTF3C2, NSMCE4A, UQCRH, RGPD2, KRT81, TAF1D, WDR1, SNRNP40, NEDD8, HAUS3, RHOQ, RPS25, RABGGTA, GTF2H1, RLIM, XCL1, STK3, NUP93, EIF3CL,
PPP1CA, ZPR1, ZNF830, IARS2, ZNF407, USP5, DGCR8, PPP2R1A, HSPA8, PRR13, SPANXA2, CRCP, ARID4B, STYX, GINS3, SLC9B1, FAR2, EXOSC7, ACACA, MRPS10, AMD1, TBCC, KNL1, EXOSC2, ILF3,
TBL3, SRPRA, TAF10, CCT5, GTF2H4, SEM1, DMAP1, SRFBP1, NSMCE3, SUCLA2, SRCAP, UBE2NL, RAMAC, POLR1B, COX17, LIMS3, ZRSR2, UCHL5, AURKA, TRRAP, WDR26, SNAPC4, RNF4, ATP5MG, TGIF2LY,
TTF1, ATP5F1D, IL7, NRBF2, GTF2IRD2B, SAE1, PRPF6, ZFP14, NDC80, EIF5B, RNF103-CHMP3, HMGN5, CENPL, EIF5, SSX1, UTP11, DDX49, TPT1, TXN, MED17, CCDC59, ACTG1, ZNF486, SPRR2G, SMNDC1,
EIF3C, UGT2B15, TRNT1, AP2S1, WASL, ATP5MGL, KRTAP5-5, RBBP6, UBE2D2, USP18, ATRIP, LTV1, MED24, NDUFB9, SMARCB1, KRTAP21-1, KRTAP4-4, NUDC, RANBP2, CENPI, DPH3, CDK11A, HBS1L, EXOSC4, URB2,
IPO7, RAC1, PRB1, TCEAL7, CASTOR3P, PPP3R1, FBL, GABPB1, ATP6V0E1, ZNG1C, SLC25A31, DCTN4, ASCC3, HNRNPM, FSAF1, PRDX3, IFNL2, DSCR4, EIF3E, PGAM4, ZNF141, GEMIN6, GTF3C1, COXFA4, UBE2H,
PDCD2, ATXN10, NDUFB3, GEMIN4, SUPV3L1, DEXI, PKM, UBE3D, HMGA1, ZCCHC9, MED12, USP37, LCE2D, ATP2A2, SNRNP48, SRP72, NSMCE1, UBA6, DCTN2, RRS1, MAX, INTS7, TAF1B, AGAP6, HGS,
RRAGC, MAT2A, GOSR2, CIAO1, CLSPN, PISD, TUBGCP5, ERI1, TBL1XR1, H3C14, HTATSF1, LDHA, DDX51, CCND1, BUB1B, UTP6, PRP4K, RAB5A, NUFIP1, AQP7, HIKESHI, XAGE3, HSPE1, POP1, RPP21,
KRTAP5-3, TGS1, SRRT, MAPK1, U2SURP, PPP4C, PPIL1, GPS1, CIAO2A, CTDNEP1, SLC35A3, RPP30, CSNK1A1, CDK6, DMRTC2, MED29, CHMP7, ATP6V1F, DHX33, DEPDC1, MED7, ZNF559, AATF, SAT2, NBAS,
SAP18, RPRD1B, POMP, SPDYE1, TYRO3, ARPP19, NUCLEOLIN, ATP6AP2, DKC1, ASNS, COX7B, TAF1A, H2BC5, CSTF3, BACC1, RNPS1, SLC39A10, PFDN6, PWP1, OAF, SKIC8, TAF1, TMEM216, SLC25A38, RRP9,
TOMM20, NUP43, TBP, RPL10, METTL14, WFDC13, TIPARP, RAD17, NXF2, BRIX1, IMP4, VPS37A

Screen: Cell-essential genes in BxPC-3
Genes with a Scaled Bayesian Factor (BF) greater than 0 were identified as fitness genes (hits) for this cell line in this CRISPR screen. The modified BAGEL analysis computed gene-level BFs by the sgRNAs by averaging them instead of summing them. A 5% FDR threshold was used.
Cells: BxPC-3 (Pancreatic Adenocarcinoma Cell Line)
Setup: Timecourse, 14 Days
Phenotype: cell proliferation
